Organism: Rattus norvegicus
Source: Enrichr library DrugMatrix
Set type: genes differentially expressed in rat or human cells and tissues after a compound
Resource: https://ntp.niehs.nih.gov/drugmatrix/

Up-regulated or higher (307):
Fth1, Chordc1, Vdac3, Trir, Eif2s2, Dusp3, Cops9, Pdia3, Psmb7, Guk1, Mrpl18, Nsun2, Hnrnpm, Cct2, Eif4a1, Nifk, Dohh, Timcc, Idi1, Ebpl, Phb2, Tmed9, Tagln2, Ltap1, Yrdc,
Tfam, Txndc12, Stard10, Cyb5a, Polr2g, Perp, Cdh1, Gstm1, Ephx1, Cidea, Atp5f1d, Dstn, Abcc2, Cdc42, Glrx3, Tmed10, Psmb4, Rps19, Rpl32, Spcs3, Rps3a, Nit1, Selenow, Acsl4, Cycs,
Mgst1, Fem1b, Ywhah, Pnrc2, Akr1d1, Atp5po, Timm23, Chpt1, Atp5f1c, Hprt1, Chchd3, Mrps23, Akr7a3, Atp5mc2, Aldh3a2, Rtcb, Sdcbp, Clu, Rab5if, Rbis, UGT1A6, Rpl12, Ipo7, Snrpel1, Snrpb,
Immt, Mrfap1, Ptcd3, RGD1565157, Ppp2ca, Tspan12, C4bpb, Rpl10a, Cstb, Vdac2, Rps6, Mtus1, C1qbp, Rps5, RGD1563521, Hspa5, Eef1g, Rnf10, Tcp1, Snx5, Rexo2, Cept1, Selenop, Usp14, Rps8,
Gspt1, Mgmt, Nek6, Atp6v0b, Rack1, Mrps7, Tpt1, Pdlim1, Afg3l2, Prdx2, Ccl6, Nqo1, Hspe1, Slc40a1, Apoe, Sec23b, Cltc, Rpl39, Rpl10, Jtb, Nek7, Hadhb, Rsl1d1, Npm1, Akr1a1,
Psma6, Emc10, Ndufa5, Canx, Pdcd2, Prdx1, Tprg1l, Hikeshi, Acy1, Cfl1, Rnaset2, Cyp2c22, Tmed2, Rab11a, Ppp1cb, Myh9, Cmpk1, Dnajc3, Slc25a3, Nipsnap3a, Psmc1, Dnaja2, Psmc2, Ubqln1, Kgd4,
Plrg1, Tmem183a, Snw1, Mrps12, Cth, Mal2, Rpl21, Pacc1, Ipo4, Orm1, Eif5, Rps20, Rpl13a, Wdr12, Ppa1, Psme2, Tbca, Ndufb8, Osgin1, Ppm1a, P4hb, Vmp1, Tm4sf4, Eif3h, Pfdn5,
Eef1b2, Ola1, Prelid1, Lgals3, Gnpnat1, Pum3, Rpl23, Creg1, Bzw1, Pts, Hnrnpk, Nme2, Cox5a, Grpel1, Nfe2l2, Txn1, Tubb4b, Cd276, Cd74, Tmed7, Psma1, Skic8, Nsa2, Eif3g, Pcbp1,
Ttc1, Pdcd6ip, Eif5b-ps1, Ppp2r1b, Rhoc, Ugdh, Cul3, Mrps30, Mfge8, Psma2, Rpl35a, Psma5, Usp5, Rps11, Fabp2, Tmem41a, Zc3h15-ps3, Slc2a2, Apoa1, Ubl3, Snx3, Cisd1, Vps29, Rps17, Calm2,
Ran, Rps15, Gclc, Wsb2, Ssr2, Mcrip2, Hspb8, Arf4, Fam120a, Mrto4, Gpnmb, Timm10, Fam98a, Pef1, Pgrmc1, Rheb, Zwint, Rad23b, Hmgn1, Erlin1, Ccng1, S100a16, Cox7a2l, Hspa8, Btf3,
Tbce, Trappc13, Trim28, Sptbn1, Etf1, Adh1c, Usp3, Gpx2, Ndufb11, Nr1h3, Srm, Rbbp7, Bsg, Esd, Psmd13, Hmgcr, Bud23, Serpina10, Dnpep, Eif2s1, Mpc1, Gclm, Selenof, Mrpl53, Copa,
Pecr, Akr1c14, Cmc1, G3bp2, Psma4, Atp5pb, Cdv3l1, Rpl29, Ankrd13c, RGD1564906, Mrpl17, C1h11orf58, Rps10, Rpl6, Nedd4, Rfk, Pgam1, RGD1561181, Uso1, Itpa, Tmem126a, Plin3, Gdi2, Rpsa, Reep6,
Smim7, Ei24, Cdipt, Hnrnpa1, Psmb3, Fkbp11, Serp1

Down-regulated or lower (293):
Crem Apoc1 Lipc Mpnd Popdc2 Inmt Abcc6 Tmem256 Cavin3 Manf Gls2 Pigr Tlnrd1 Avpr1a Vtn Acad8 Sts Prodh1 Ndufb10 Cpb2 As3mt Vegfa Cyp1a2 Atp1b1 Mat1a
Nrbp2 Tmem223 Gcgr Ugp2 Hrg Nlgn2 Adtrp Anapc11 Gck Rida Carhsp1 Ephx2 Itih3 Ttc13 Gsta3 Amfr Slc22a7 Asgr1 Ddc C9 Adi1 Fahd2a Spp2 Pitpnb Sod1
Bkgd Apcs Acadm Slc6a13 Papss2 Srd5a1 Klkb1 Ldhal1 Ivd Ca5a Acly Enpp3 Apoa5 Acss2 Sult2a1 Hsd3b7 Asgr2 H1f0 Luc7l2 Cdo1 Hsd17b6 Fcgrt Uox Tmbim6 Masp2
C1qa Sult1a1 Urod Hadh Pbld1 C4bpa Ang G6pc1 Pdia5 Sds Egfr Map2k5 Cyp4f6 Mtarc1 Fads1 Ldha Ugt2b15 Khk Sdc2 Clpx Uqcrh Os9 Zfp36l1 Pemt Ebp
Kynu Adra2b Ca3 Prodh2 A2m Bola1 Apoa2 Lhpp Retsat Aadat Serpina3n Pmvk Fos Cela1 Gys2 Pah Pc Nrep Sult1e1 Baat Cyp3a18 Zfand6 Comt Plpp3 Azgp1
Oaf Mgat4b Cyp2e1 Nit2 Agt Ethe1 Tmem150a Aspg Nipsnap1 Csad Acsl1 Sdf2l1 Gc Slc22a1 Pck1 Macrod1 Wfdc2 Ppp1r3c Abcb11 Atf3 Fcna Slc37a4 Proc F10 Pklr
Echdc2 Zfp354a Kmo Grhpr Dnase1l3 Slc27a2 Tmem53 Snrnp25 Cyp2a2 Htra1 Nptxr Cpq Mif Herpud1 Cd302 Tmem14c Ehhadh Emc3 Ttn Fabp7 Sparc Adora3 Gchfr Acaa2 Lrp1
Alad Itih4 Tmem176a Cbs Tat Dcxr Pccb Hmga2 Clk4 Hp Serpina3m Slc25a25 Tsc22d1 Ppdpf Cox7b Slc19a2 Smim14 Polg2 Acadvl HSD3B Gckr Smad5 Serpina11 Rnase4 Lcat
Depp1 Hacl1 Hao2 Amacr Acads Ctsl C3 Glod5 Pfkfb1 Mtarc2 Sephs2 Csrp1 C5h1orf50 Gamt Zfp36 Acox1 Isca2 Sar1b Stac3 Cideb Cyp2c11 Dio1 Cp Cyp3a23-3a1 Upb1
Msrb1 Kctd6 Sert1 Tsku Nupr1 Rnls Cyp2c6 Fbp1 Fgb Tacr1 Otc Shmt2 Scp2 Fabp1 Gjb1 Dapk1 Ces1c Fetub Mbl1 Haao Rbp1 Gstt3 Gsta2 Klf6 Hsd17b10
Etfb Abat Cd14 Ftcd Wbp1l Dgat2 Gnmt Pon1 Decr1 Mfsd2a Slco2b1 SULT1C1 Stmn1 Btg2 Pnrc1 Cpt1a Serping1 Fasn Cxcl12 Slc10a1 Alas2 Jchain Selenbp1 Dhtkd1 Rarres2
Flna Serpina3c Pttg1ip Aox1 Acat1 Insig2 Gbe1 Tst Dpys Fads2 Prph Erp29 Vkorc1 Plg Ibsp Pxmp2 Aadac Glul

Gene set: Aminosalicylic Acid-2337 mg/kg in CMC-Rat-Liver-5d
